Gene set: Beta-Testosterone
Species: Homo sapiens
Database: Enrichr library LINCS L1000 Chem Pert Consensus Sigs
Set type: genes differentially expressed after treatment with a drug or compound
Resource: https://maayanlab.cloud/sigcom-lincs/#/Download

Up-regulated or higher (246):
ACTA2, ACTG2, ADAM19, ADCY9, ADGRG6, ADO, AKAP12, ALDH1A2, ALDH1A3, AMPD1, ANO1, ATP2A2, ATP6V1D, ATXN1, AZGP1, BCAR3, BICC1, BICD1, CA2, CACNA1D, CASP10, CD200, CD53, CDCA4, CDH11,
CEACAM1, CEP170, CHN2, CHST15, CHSY1, CKAP4, CLIC4, CLIP2, CNOT4, COL1A1, COL3A1, COL4A1, COL6A1, COL6A2, COL9A3, COLEC12, CREM, CRISP3, CSNK1E, CTSG, CYTL1, DDX21, DDX3Y, DEFB1, DENND1B,
DHRS2, DLC1, DLK1, DLX2, DNAJC12, DNM1L, DNMT3B, DPYSL3, DTL, DUSP2, DUSP22, DUSP4, DUSP5, DUSP6, EEF1A2, EFHD1, EGR2, EIF1AY, EMILIN1, EZR, FEZ1, FKBP11, FN1, FNDC3B, FRZB,
FST, FXYD5, G0S2, GAL, GEM, GNAS, GNE, GSTM3, GUSB, HAS2, HERC5, HERPUD1, HES1, HIC2, HK2, HMGA2, HOMER1, HSD17B2, ID2, IER3, IFITM1, IL13RA2, IL1B, INHBA, ISG15,
ISYNA1, ITM2C, JCHAIN, JMJD6, KCNS3, KDELR3, KDM5D, KIF16B, KIF20A, KLF10, KLF6, KLHL23, KRT19, LAMA3, LAMA4, LAMB1, LGALS1, LIF, LIMA1, LUM, LYPLA1, LYZ, MAGEA3, MAGEB2, MCAM,
MCM6, MDK, MFAP2, MGLL, MLF1, MSH2, MTERF3, MTRR, MX1, MYBL1, MYH10, MZB1, NAV3, NCALD, NES, NET1, NETO2, NID2, NOLC1, NPAS2, NPTX2, NRBF2, NUP43, NXN, PARVB,
PCNA, PCOLCE, PDE9A, PDGFRA, PDLIM3, PDZRN3, PFDN4, PHLDA1, PHLDA2, PIP, PLAT, PLEKHM1, PLIN2, POGLUT2, POLE2, POPDC3, POSTN, PPARG, PROM1, PRSS3, PTHLH, PTP4A3, PTPN3, PTTG1IP, PWP1,
PXDN, RAB40B, RNF144A, RPS4Y1, RPS6KA5, RTN2, RUNX3, SATB2, SCAF4, SCGB1D2, SCGB2A2, SCUBE2, SDC1, SERPINA3, SERPINE1, SERPINE2, SERTAD2, SH2B3, SHB, SLC16A6, SLC20A1, SLC26A2, SLC2A10, SLC38A1, SLCO4A1,
SMAD7, SMARCA1, SMYD3, SOCS5, SOWAHC, SPARC, SPATS2L, SPHK1, SPINK2, SPRY4, SRGN, SSH1, SSPN, STK10, STK39, SYNM, TFPI2, TGFB1, THBS2, TIPARP, TM4SF1, TMEM165, TMSB15A, TNC, TPD52,
TPST1, TPST2, TRAM1, TRAPPC4, TRIB2, TRIB3, TRPV2, TSPAN13, TSPAN3, TSPAN8, TUBB6, TYMS, USP9Y, VCAM1, WAPL, WNT5A, WWTR1, YTHDF1, YWHAB, ZEB1, ZNF423

Down-regulated or lower (247):
SLC7A11 FADS2 ATP6V1B2 EIF2S3 ACSL1 ALCAM PLEKHB1 SESN1 FBN2 TAX1BP3 ZNF274 EIF1AX SERPINB4 DNASE2 PARM1 EMP1 GRWD1 E2F2 ALDH1A1 DSC3 GANAB PLPP3 ACOT9 ACAA1 S100A14
MAFB RELB S100A2 NMNAT2 PRMT1 RAD23B LBH GADD45B CA9 BCL6 IL32 POLR1D PCP4 CFB FAM107A PF4 PLPP1 TAF15 CAVIN2 TOMM20 CLEC7A ZNF467 RRAS NR1H2 TSC22D3
NDRG4 TRAPPC3 MAX SORD FOLR1 AOC1 ITGAE CD27 TJP2 TXNIP ABLIM1 MAL ZNF185 OSR2 TCEAL2 VAMP1 CCL19 SELENOP IRS2 SERPINA1 EPS8L2 ACSF2 CCNB1 PDIA3 PDE8B
CYBB DSG3 TLE1 CFD CARMIL1 SLCO1B3 PAQR6 TRIM29 LMO3 SERPINB7 ALAS2 MMP12 SYBU PDGFD ZNF419 CXCL9 HMGCS1 GBP2 GBP1 CAPN1 REPIN1 C3 PGAP3 IFRD2 IGFBP6
CXCL13 ATP2B4 PRR15L NINJ1 ALDH3A1 IDO1 REG1A CSTA GLUL CLU GRIA2 BCAM WFDC2 IL17RA CD9 ADRB2 AQP3 KYNU NPC2 SFN KRT8 KDM6A TM7SF2 CST3 SELL
SPINT2 CCN3 IL18 KRT6B PPBP ACKR3 SAT1 CXCL5 NDRG1 RASSF4 BLVRB ZIC1 TBC1D17 MINDY1 PIR EPB42 DMTN MFAP5 KRT5 AP1M2 CALB1 PIK3IP1 AOPEP ZRSR2 P4HTM
TNFAIP2 ZBTB16 PPL LY6D TNS3 EIF5A TIMP4 NOTCH3 MT1X GPI KCNJ16 PER1 LIPG C1S KIF1A SLC3A2 TRIM16 HLA-DRB1 ITGB4 PLXNB1 FPR1 IL7R MZF1 ZNF586 CD36
PEX5 TRIM37 ERAP2 SLC7A7 CD14 DDX3X RBM34 NFKBIA SULT1A1 PIK3C2B AOX1 BNIP3L ZNF91 UBXN6 WDR45 SMC1A MTUS1 CD163 EMX2 SLC4A1 LSS SCNN1A ALDH3A2 PODXL TMEM176B
ESRP2 EPHX1 NEBL FRY IARS2 RBM3 CHCHD7 MUC1 FKBP5 KRT81 ME1 ABHD4 ZNF266 FDXR SPRR1B ATP6V0E2 CLASRP SELENBP1 PEG10 CCDC47 PI3 NRCAM TRAPPC2 KDM5C DIO1
SDCBP TFEC CDH1 KRT6A FOSL2 HMOX1 GPX1 PUDP MATN2 KRT7 SLC31A2 CD44 OARD1 CTSB ROBO1 NMRK1 ZNF430 FYB1 FOXO3 MAOA CLDN7 SCN3A
